Organism: Homo sapiens
Source: Enrichr library LINCS L1000 Chem Pert
Set type: genes differentially expressed after treatment with a drug or compound
Resource: https://clue.io/

Up-regulated or higher (128):
ADAMTS1, ADIRF, ADM, AKAP8L, ARC, ASS1, ATF3, ATF4, BAMBI, BIK, BLNK, BRD2, BTG1, BTG2, CCL4, CCN1, CCNA1, CCNE2, CCNL1, CD14, CDC25A, CDK5R1, CDKN1A, CENPU, CITED2,
CLCA1, CLDN3, COCH, CRYAB, CTH, CX3CR1, DNAJB1, DSP, DUSP1, DUSP2, DUSP5, EFHD1, EGR1, EGR3, ELANE, FCER1G, FOS, FOSB, GADD45A, GADD45B, GATA2, GATA3, GCH1, GEM, GNA15,
GPER1, H1-2, H2AC8, H2BC12, H2BC12L, H2BC4, H2BC5, H2BC7, H2BC8, H2BC9, HBEGF, HERPUD1, HES1, HMGCS1, HMOX1, HSPA1A, HSPA2, HSPA6, HSPD1, ID2, IER2, IER5, IFRD1, IL6, INSM1,
ITM2A, JUN, JUNB, KCTD5, KLF10, KLF2, KLF4, KLF6, LCP1, LGALS3, MAFF, MAPK13, MICAL2, MIR22HG, MMP9, MT1M, MYBL1, MYC, NEDD4L, NR4A1, NR4A2, NR4A3, NUDT9, NXF1, ODC1,
PELI1, PHLDA2, PMAIP1, PPP1R15A, PRF1, PRPF3, RAD23B, RGS16, RGS2, RHOB, RND3, RSRC2, S100A9, SCGB2A2, SERPINF1, SERPINI1, SGK1, SIK1, SLC38A2, TARP, TPD52, TPSAB1, TPSB2, TRIB1, TRIM36,
TUFT1, XIST, ZFP36

Down-regulated or lower (48):
ABCC6, ACTA2, AKR1C3, ATP6V0E2, AUTS2, B3GNT1, BAD, BEX1, BTBD3, CD59, CDKN1B, CETN2, DNALI1, ERBB3, EREG, GSPT2, GSTP1, HOXA5, KRT18, KRT7, LAPTM4B, LGALS3BP, MAGED1, MAP7, MEIS1,
MGP, MME, MSRB2, NRIP1, PBXIP1, PDZK1, PGM1, PLAT, RHOBTB1, SCAND1, SLC1A1, SPARC, TAF10, TFPI, TFPI2, TGM2, TIMM9, TLR4, TMX4, TNIP1, TNS3, TPD52L1, UQCRFS1

Gene set: LJP005 A375 24H-radicicol-10
